# BRD-K07414059

Organism: Homo sapiens
Source: Harmonizome dataset LINCS L1000 CMAP Chemical Perturbation Consensus Signatures
Set type: small molecule perturbation
Association: gene-small molecule associations by differential expression of gene following small molecule perturbation
Measurement: gene expression by L1000 assay

Increased expression (222):
CDH12 UBE2J1 MEST SULT2A1 TTYH1 SMG1 OLAH DNAJC6 CSN3 TFB2M IL18 CDO1 PIN1 ASPN SERPINI2 CLPX RORB SOX10 RASSF2 ZBTB38 ECM2 APC HOPX HEPH GAS1
PTGER4 MFGE8 SREK1IP1 ADGRB3 DYNC1I2 PGGT1B ZBED2 RASA2 LUM ARID4B ROPN1B MTTP GDPD2 CCND1 COL1A1 TPBG ZNF135 HPGD GPM6B TSC22D2 CXCL12 SEC61G MAPK9 ZNF302 SMYD3
SYNM AK4 A2M CRABP1 MEX3D ZNF426 RB1CC1 ADAM12 RBM34 RPAP3 DIRAS2 MAP7D3 RND3 FUT9 PAWR TMEM50A ZNF345 MDFIC CLIC2 C1orf54 ORM1 FKRP CACYBP CLCC1 PLAGL1
TMF1 DUSP2 GPR65 ZNF146 RPS24 ANKRD17 DNAAF2 TFAP2C LGR4 IQGAP2 FN1 FEM1B DOCK3 SOX3 CRHBP TSPYL4 KCNMB1 PCBD1 CRISP3 NDUFAF7 SS18L1 ZNF557 BPTF MYCBP PRKG1
KRT9 DTWD1 SRP72 EIF2S1 CHI3L1 FNBP1 PADI2 RIOX2 TNIP2 MRPL33 MAGEA11 MTERF3 OGT TMEM267 APOBEC3B COX6C RBM12B IDS DDX5 TAGLN HIBCH CACNB2 PPFIA1 NR1H3 OPRPN
MAP4K5 PRPF39 MYO5A CAST ZNF354A SNHG20 NXT2 KIAA0586 RNMT NIPBL C5orf22 ZNF667 PEG3 CENPQ ITIH2 SIPA1L1 EPB41L4B TMEM47 DDR2 LY6H FABP1 KLHDC2 CD5L RGN SDC3
EMILIN1 CDYL GOLPH3L TANK RNF170 FASTKD3 IL12A YWHAH ANO1 ALB ERO1A COX6A1 EML1 ISLR TOGARAM1 S100A13 APOB RFC1 ICE1 TTC1 SLC36A1 AKR1A1 GAS7 MRPL36 SNHG3
PWAR5 UCKL1 CSGALNACT2 PRG2 SPARCL1 NFASC ZNF292 C1S DDX3X ZNF362 INAVA ZNF614 CXCL10 TBC1D2B ZZEF1 FNTA MSRA NES SLC7A9 PAIP1 DUSP7 HAND2-AS1 EMC2 ZNF695 PNISR
GIPC2 EGR2 LRIF1 FADD SSR1 ATXN3 THBS1 DIDO1 DSP TBR1 PLSCR4 SUB1 LHFPL6 COL4A6 TRAF6 PTPN2 PTPRZ1 NPY1R DSE CLK4 ZNF770 ZNF512B

Decreased expression (411):
CACNA2D2, TLX1, PROP1, KIR2DL1, SSTR4, EMC1, CARD14, CTCF, H2AP, PYCR1, CHIA, AMHR2, HNF1B, LINC01565, COLEC12, SUSD5, SCTR, FAT1, S1PR2, TLL2, FSD1, RLN1, SOCS7, TRHR, GHRH,
GRM4, CDC14B, EGOT, SSX3, FOXN1, AKAP3, KLHL1, CXCR1, TPSD1, NKX6-1, IL23A, KAZALD1, GRIK4, WNT16, NECAB3, BECN1, SETD1A, DCAF4, XYLT2, ALG12, WDR91, DOLK, PRLR, FGR, KIR3DL1,
BCL7B, TNFRSF1B, MGAT5, H2AC14, LDHC, TBXAS1, SLC7A8, NIPAL3, TNP1, NT5M, CLDN14, FBXW10B, KANSL3, NAXD, KLRF1, CCIN, CD19, RSPH6A, LCN1, CNTN2, FNDC8, ADAM20, CREB3L1, VCX2, SLC6A4,
HOXB1, HIGD1B, MKRN2, BPIFA1, KIR2DS4, CLCNKB, REXO5, KRTAP1-3, DRC11, TSPAN32, AGL, CLUHP3, BMP6, TBXT, STX4, ARHGEF10, ADIPOR2, SLC16A3, PRR34, OBP2A, POMZP3, UGGT1, FCER2, OAZ3, HBE1,
PTGER1, LTB, CRYM, P3H2, TAAR5, PRDM9, OTUD7B, ZDHHC14, SHB, C11orf16, NCR2, ENTPD6, RARB, TP53TG5, SEMA7A, MYCNOS, AQP6, PSMC1, YIPF2, SOCS2, AGFG1, PF4, EMX1, GJA8, PRPS1L1,
CCNK, C11orf21, BCL7A, RAMP2, GSS, CACNA1S, BIN2, TNK1, TM7SF3, NKX3-1, ULBP1, POP1, NEDD4L, DLX4, PGAP4, AKAP4, PPP2R3A, UBA7, SLC5A5, PRRG2, MAP3K19, GDAP1L1, CACNG1, TTLL3, GNB3,
CYSLTR2, TRIM46, CLN3, COLQ, DPEP2, OTOF, OR1D2, SNX29, TM9SF4, ZCWPW1, RGS14, H2AC13, CD1B, RBMX, ABCC8, AMBN, TRIM68, ARHGAP28, ARL4D, TBC1D5, CBFA2T2, NBR2, G6PC3, FOXA1, MAPRE1,
POM121L2, RAPGEF3, NR4A2, GPR3, ZNF771, MYOD1, C1orf105, SMARCA4, ERN2, KRT83, TMED1, ARHGDIG, DNAJC11, KIR3DL3, PTPA, TREML2, CRYBB3, CCL24, MAP3K10, RGS11, HHAT, HADHA, CIAO3, EPB41, DRICH1,
TFDP2, PRKACA, PTPN4, GP2, FHIT, NCAPD2, DRAP1, EGFR, PDHA2, NPFFR1, SESN1, GRAP2, IFT122, MAL, VWA7, PRAMEF11, FGF6, PRSS22, HSPB3, ACAT2, PRAMEF10, XPO6, GPR75, MED9, TSPAN1,
SSBP3, LIMD2, FES, PITX3, OR51E2, PIK3R5, RPL3L, REPS2, SMAD9, PSME3, NEK3, HPS1, ACR, DEXI, ADRB1, ODF1, MYO3A, SCN4A, BMPR2, EFHD2, LBR, SNF8, UTY, POPDC3, FRS3,
HSF4, UBOX5, DKK4, CNPY3, KRT33B, SUSD4, PTCH2, ZAP70, KANK3, SLC25A30, STC1, ABCG4, KCNJ1, CD1A, ARR3, RBM4, THBS4, SUPT20H, SLC66A1, HTR1B, KRI1, DUSP13B, MSMB, BEST1, ZNF324B,
VAV1, MKRN3, ART1, QSER1, PRR14, TSNAXIP1, ADGRB1, CXCL8, GH2, OSM, DDX39A, NR6A1, CHRNA4, SLC13A4, CD40LG, GATA1, HS3ST1, PKNOX2, GPR68, ADRB2, FRAT1, AP2B1, OXCT2, TRAF3IP3, MID1IP1,
BICDL1, RUVBL1, ST8SIA3, XRCC3, CTNNBL1, ATP5MC1, KLRD1, CBFB, SIDT1, FGF20, GFOD3P, ALOX5, ATAD3A, CCDC70, ITGAX, TMCO1, COQ3, PTPRT, UXS1, CFAP410, NAGPA, PCYOX1L, MTMR10, GRIA4, TP73,
CAND2, PMS2P5, KCNK7, CCDC40, LRRC36, RAD52, CCT3, FURIN, TSPY1, KCNE2, GSTCD, KITLG, PAFAH2, NENF, HLCS, SEZ6L, UCP2, PNPLA4, SFMBT1, TRPV4, IPO13, SSTR3, MED4, TRIM8, BARX1,
DCBLD2, SLC35D2, INPP5J, MS4A5, CHRNA1, FGF17, SH3BP4, CBLIF, NOX1, CD8A, NAT10, DOCK2, TRAK2, FSTL4, DAG1, CRTAC1, RGR, RAB3D, GZMM, RPS11, LMF1, VRTN, PARN, RWDD2B, SIX1,
MECOM, AARSD1, SLC44A4, SPDEF, HBD, PHB1, ZNF556, MELTF, ONECUT1, GGTLC2, SOX1, APOBR, RAG1, FKBP10, DDX25, VENTX, KCND1, HOXB13, MUC4, TRPM2, PI15, TMEM59L, LILRB3, SNTB2, SFXN1,
GNG3, SLC26A4, CLUL1, PCCA, TOR3A, CCDC25, MPP1, MEPE, PEX5, LMAN2L, HSDL2
